Organism: Homo sapiens
Source: Harmonizome dataset LINCS L1000 CMAP Signatures of Differentially Expressed Genes for Small Molecules
Set type: small molecule perturbation
Association: gene-small molecule associations by differential expression of gene following small molecule perturbation
Measurement: gene expression by L1000 assay

Increased expression (43):
1060P11.3 ALCAM ALDH1A1 CBLB CDH1 CRYAB CXCL14 CYTIP DHCR24 DLK1 DNAJB2 GATA3 GPNMB H2AC6 HMGN3 ID2 IGKV4-1 IGLV2-23 IGLV3-19 KCNJ16 KRT15 KRT7 LRRN3 MAGED1 MAN1A1
OXTR PIK3R1 PRAME QPRT RBPMS RGS2 SCGB2A2 SDC2 SLAMF7 SLC2A5 SPAG5 ST6GALNAC5 STOM TCF4 TLE1 TSC22D3 VAV3 VTCN1

Decreased expression (48):
- ARL4C (ARF like GTPase 4C)
- SPRY4 (sprouty RTK signaling antagonist 4)
- IER2 (immediate early response 2)
- MAFF (MAF bZIP transcription factor F)
- FHL2 (four and a half LIM domains 2)
- ACSL5 (acyl-CoA synthetase long chain family member 5)
- FXYD6 (FXYD domain containing ion transport regulator 6)
- IER3 (immediate early response 3)
- DNMBP (dynamin binding protein)
- LIF (LIF interleukin 6 family cytokine)
- PLAUR (plasminogen activator, urokinase receptor)
- COL9A3 (collagen type IX alpha 3 chain)
- DUSP6 (dual specificity phosphatase 6)
- GDF15 (growth differentiation factor 15)
- UAP1 (UDP-N-acetylglucosamine pyrophosphorylase 1)
- GALNT7 (polypeptide N-acetylgalactosaminyltransferase 7)
- TGFA (transforming growth factor alpha)
- PHLDA1 (pleckstrin homology like domain family A member 1)
- EREG (epiregulin)
- FXYD3 (FXYD domain containing ion transport regulator 3)
- EPHA2 (EPH receptor A2)
- TRIB3 (tribbles pseudokinase 3)
- ITPR1 (inositol 1,4,5-trisphosphate receptor type 1)
- FOSL1 (FOS like 1, AP-1 transcription factor subunit)
- CD52 (CD52 molecule)
- HES1 (hes family bHLH transcription factor 1)
- PHLDA2 (pleckstrin homology like domain family A member 2)
- HBEGF (heparin binding EGF like growth factor)
- EMP1 (epithelial membrane protein 1)
- SMAGP (small cell adhesion glycoprotein)
- SOX11 (SRY-box transcription factor 11)
- ZFP36L1 (ZFP36 like 1 zinc finger CCCH-type)
- HMGA2 (high mobility group AT-hook 2)
- MLLT11 (MLLT11 transcription factor 7 cofactor)
- VEGFA (vascular endothelial growth factor A)
- TSPAN8 (tetraspanin 8)
- STX1A (syntaxin 1A)
- KLF10 (KLF transcription factor 10)
- LRIG1 (leucine rich repeats and immunoglobulin like domains 1)
- TSC22D1 (TSC22 domain family member 1)
- MYC (MYC proto-oncogene, bHLH transcription factor)
- ABL1 (ABL proto-oncogene 1, non-receptor tyrosine kinase)
- SOX9 (SRY-box transcription factor 9)
- EGR3 (early growth response 3)
- ALDH1A3 (aldehyde dehydrogenase 1 family member A3)
- NGRN (neugrin, neurite outgrowth associated)
- SLC20A1 (solute carrier family 20 member 1)
- SLCO4A1 (solute carrier organic anion transporter family member 4A1)

Set: BRD-K37687095_AZD-8330_MCF10A_3_h_10_um
